# MYB KD HUMAN GSE49286 CREEDSID GENE 1839 UP

Organism: Homo sapiens
Source: ChEA3 benchmark signatures
Content: genes that go up after a single transcription factor is knocked out, knocked down or overexpressed (GEO study)

Genes (328):
NRBF2, GNAI2, TSC22D1, TUBB4A, MKNK2, BCKDHA, HCFC1R1, CDA, THBS3, H2AJ, H3P6, MAP3K6, LYL1, NKX2-1, NFIB, SLC31A1, HIBADH, CCN5, TMEM205, TSPAN9, WBP1, ADM2, FADS2, CD99, CLIC3,
ABTB1, PTPN1, MAPK1IP1L, DCAKD, JARID2, LRFN3, PRR11, TMEM63B, NLK, RPL15, ITGB2, DGCR2, MSRB2, PPOX, ZSWIM4, RAB13, KLHL24, VPS37D, MXD4, H2AC18, GBP2, EHBP1L1, SNAR-A1, PDCD6, CTSD,
BRK1, DPM3, LZTFL1, MFGE8, NRBP2, OCEL1, COL6A1, RNY4, FAM32A, DDIT4, SUN2, FCSK, EML3, SMOX, ARRDC3, MAPK3, BCL6, HMGB3, PTGES, RAB7A, IGFBP6, EVL, PHGDH, UGCG, ITGA3,
ATP13A1, SUSD2, CDKN1B, MMD, ZNF467, SEC62, SMIM14, CFLAR, RNASET2, PIGQ, WSB1, HOXA5, CEMIP2, MVD, RAB5B, TOMM20, KIF22, CRK, ZNF223, TAF6L, PGM2L1, RAVER2, ECH1, CAVIN3, CITED2,
EHD2, CMBL, MC1R, BOD1, NICN1, H2AC19, FBXL15, TM4SF1, GPC1, BANF1, STXBP2, HMBOX1, SPATA20, MBTPS1, MAP3K20, H2AC6, VPS51, VGLL4, EFEMP1, DDX46, MVP, FZD2, NSMF, CTSB, CHST15,
CACNB3, MIR503HG, PLEKHG4, PNPLA6, CDK19, DPYSL3, EPHX1, ABHD8, H3-3A, NDRG1, BCL9, GHDC, HELZ2, GALK1, IMPA2, CEBPD, HSPA5, SLC33A2, NAMPT, CAV2, SLCO2A1, CBS, PITX1, TM7SF2, TMEM150A,
METTL27, ABCC3, STMN3, EVI5L, CASTOR3P, RAB22A, TUBB3, LPIN1, DNTTIP1, YPEL5, MUC1, ALDH2, ABCA1, CAPN5, MCL1, SCD, RCC2, PDIA4, PANX2, NAGLU, PRSS23, H1-2, MTMR11, ESYT2, CHMP2A,
DHDH, AKR1C3, GSTA4, GRN, PRODH, INSIG1, NEU1, RPRD1A, THOC5, G6PD, MST1, STING1, PFKFB4, TNFAIP2, LRRC14, RAB31, NNMT, SNORD13, PTPMT1, ALKBH7, MSRB3, RAB1A, PARP10, CRIP1, ABCA3,
CELSR3, CRIM1, S100A9, NFE2, GFPT2, GLS, HMG20B, CDC25B, G6PC3, ABHD17C, IFITM2, FOXO4, PRR14, YPEL3, NAPSA, GSTM3, YBX1, ANKRA2, TELO2, TTL, SRPRA, FGFBP1, TCEAL3, FAM217B, MVB12A,
JDP2, CALU, ZZEF1, SIDT2, STX10, RAB26, ANKRD33, CKB, MOK, SKAP2, DOCK11, ZNF428, FHOD1, BAP1, CHFR, IL10RB, NRAS, IAH1, RPL31P11, SCNN1A, TBL1X, GSE1, NKIRAS1, CHMP1B, BICRA,
RHOU, PTPN14, GRAMD1A, PSMC3, SLC2A6, TIPE1, RAP1GAP, KLF9, GOLT1A, ADAM8, CIRBP, CD99L2, CEBPB, IFITM3, FUCA1, SPSB2, LPCAT3, YBX2, ADH5, MET, CLDN1, GSDMD, LAMB2, MTA2, ARL2,
PCSK7, CYBA, P3H2, CUEDC1, NRIP1, SLC25A1, TACSTD2, FBXW5, QDPR, FBXO33, PIP4K2A, XXYLT1, ALDH3B1, MT1F, LHX1, CT83, ZMPSTE24, CAPN1, QSOX2, AIP, CSPG4, KLC1, PTRH1, H1-10, SCRN1,
TOB1, LDOC1, SLC16A3, CCDC92, SPACA6, RNY1, VAMP7, PPP3CB, CHKB, NUCB1, GARRE1, NKD2, S100A4, ARPC1B, BMP1, FBXL12, MAOA, NRSN2, HMGCS1, FASN, CDKN2A, PGM1, STAT2, POLD4, QARS,
REEP6, ARSA, DNASE2
